MGS281 Murine prim myotube 7d diff v 7d diff GSE10424
Mus musculus, Enrichr library SysMyo Muscle Gene Sets

Study: GSE10424
Set type: genes differentially expressed in disease samples or models against controls
Resource: http://sys-myo.rhcloud.com/

Up-regulated or higher (300):
Loxl1, Acsl1, Bin1, Atp5f1e, Hagh, Bex1, Mylpf, Ndufv3, Tnni2, Pdhb, Rrad, Bckdha, Crat, Map4, Slc2a4, Sspn, Tprg1l, Cyb5r3, Camk2b, Tspan13, Ubr3, Kat2b, Syngr1, Map1lc3a, Bag1,
Ssx2ip, Myh8, Tcap, Cyp51, Etfbkmt, Gm6444, Casq2, Fem1a, Fxyd1, Patj, H2bc4, Ebp, Copz2, Zeb1, Cacna1s, Tnnt3, Myh7, Tbx15, Dbp, Tmbim1, Ubl4a, Mgst3, Tmem62, Myh4, Myl6b,
Amot, Hmgcs1, LOC100861722, Rhoq, Dnase1l1, Adss1, S100a1, Sgcb, Rtn2, Mef2c, Hexa, Gabrd, Wwtr1, Ankrd10, Usp2, Nfu1, Ccndbp1, Itga7, Kpna1, Cmbl, Psmc3, Aamdc, Dhrs7, Golga4, Apobec2,
Lamb2, Trp53inp2, Myom1, Cst3, Ik, Gyg1, Sgcg, Pgam2, Pde4dip, Srpk3, Cox14, Abcc9, Atl2, Agl, S1pr1, Scd2, Tpd52l1, Klhl24, Sema3b, Fyttd1, Tmem9b, Agpat3, Uqcc2, Cyb5r1, Chrng,
Ndrg2, Psme4, Tnnc1, Mpc2, Higd2a, Atp2a2, Scd1, Reep5, Rcan1, Tnnt2, Hsd17b8, Bcl6, Cpeb2, Serpinb1a, Blmh, Sypl1, Pltp, Ybx3, Cox8b, Tspan3, Gpc1, Tnnc2, Nnt, Ndufa6, Fez1,
Cav3, Ap4s1, Pcyox1, Cfl2, Myf6, Art1, Cox6a2, Pdlim3, Fhod3, Ndufa3, C1qtnf3, Klf5, Emc2, Csde1, Acot13, Mvp, Des, S100a13, Dtd1, C030006K11Rik, Atp1a2, Tmem123, Atp2a1, Cox7a1, Nipsnap2,
Cltb, Smyd1, Pon2, Cacng1, Ndufa5, Ogt, Acaa2, Sema3c, Actn3, Limch1, Pitx2, Ckm, Mb, Myh1, Acyp2, Hspa1a, Tgm2, Itm2a, Gnpat, Pdha1, Art5, Cyp1b1, Itgb5, Msmo1, Cdh13,
Bhlhe40, Pgap4, Herpud1, Mid1ip1, Plpp1, Twf2, Fgf9, Rbm38, Sucla2, Zdhhc14, Chchd10, Hibadh, Ckmt2, Fbxw7, Dvl1, Atraid, Rmnd5a, Zap70, Sh3bgr, Dbi, Tnnt1, Nfix, Wsb2, Ndrg4, Ldb3,
Riok3, Slc12a2, Acadl, Asl, Snapin, Wbp1l, Snx10, Actn2, Ube2b, Reep1, Hmgcl, Idh3g, Strn3, Zbtb47, Ache, Vamp5, Fhl1, Chrnd, Shroom3, Ppfibp2, Inpp5a, Cacna2d1, Mapk12, Mllt11, Sorbs1,
Capn3, Smpdl3a, Zfp106, Ddt, Lrba, Ensa, Myh3, Dnajb2, Lmo7, Nudt9, Il6st, Ndufb9, Dlgap4, Ss18l2, Pgm2, Coq9, Nkiras1, Cystm1, Tspan7, Ablim1, Oxct1, Vps28, Nfe2l1, Csrp3, Myl2,
Phyh, Myl4, Stard10, Acta1, Emp2, Trappc2l, Nrbp2, Ryr1, Trim13, Ypel3, Adi1, Sgca, Pfkm, AI464131, Pygm, Art3, Coq10a, Hrc, Ubac1, Mybph, Wfs1, Ndufa13, Chi3l1, Prnp, Fgf13,
Prkcq, Fst, Ptpn13, Casq1, Nrap, Pkia, Myom2, Gabrg2, Sesn1, Card19, Tnni1, Atp6v1e1, Lgmn, Tgfb3, Gys1, Cryab, Rbm18, Tmem38b, Serinc3, Cyfip2, Atp13a3, Hspb2, Bpgm, Mapt, Arl6ip5
